# ATOH8

Organism: Homo sapiens
Source: CM4AI KOLF21J CRISPRi Gene Perturbation Atlas, Harmonizome

Up-regulated genes (283):
HPF1, APOH, PAGE4, AAMDC, RAET1G, C1orf146, OR10A2, GABRA6, SCRT1, SIGLEC15, TAF7, CSAG3, STIMATE, INSM1, APC2, AGT, ITK, RHBDF2, STEAP4, SQOR, SLC12A3, PCDHGA12, ZNF761, MED29, PFKFB3,
PCDHGA7, SLC17A7, KCNC2, GRP, ELFN2, CYFIP2, DLX4, NPIPA9, PRTN3, GAL3ST2, LHX5, TBXA2R, OVGP1, TSHZ1, HMGB4, PDILT, ZNF24, SYNJ2BP, SCGB1A1, CXCL16, GABBR2, P2RY6, APBB1IP, DYNAP, DOK7,
TMEM212, CNTN3, VARS2, PCDHB1, CPN2, BMP3, C12orf42, NKX2-4, SH2D1B, PAX6, CARD6, SPATA22, PENK, STAB1, YEATS2, NBN, FGD2, LANCL1, HEPACAM, DLX3, EAF1, GNRHR, TMIGD2, LMAN1L, ACE2,
EDN3, SPR, PTH2, FAM240B, DORIP1, SMCO4, CHRDL2, ZNF132, CD80, RSPH10B2, PPIP5K1, FMO2, SH2D2A, CCDC87, THRSP, RBM24, FOXR1, TMEM144, MAGEA10, FASTKD1, GOLGA8N, C1orf162, CPA3, RIBC1, GLT1D1,
CX3CL1, GBGT1, ASCL1, CLDN34, DEF6, IL22RA1, PRMT9, TFEC, TEX101, NPY2R, FNDC11, DNM1L, IHH, NPIPA7, SMIM32, PDC, SERINC5, HAPLN2, CPAMD8, CTAGE1, HDGFL2, GK3, FGL2, TDRD10, TMEM184A,
TTC27, AMBP, CBY2, KLLN, CCNYL1, TNS4, SOX12, SPHK1, TES, CCL26, FRG2C, G3BP1, PEAR1, MLF1, TEP1, ZC3H12A, HSD3B7, LRRC46, MBD2, OLFM4, GREB1L, DLGAP2, PNPLA1, BABAM1, CHRNA1,
CPA2, PAGE2, BEST3, TNRC6A, GCSAM, LOC124904542, HCRTR1, KCNU1, PLCL1, IRF7, ISG15, MUC17, SULT2A1, NKX6-2, APOL6, WDR59, PPEF2, LOC124900192, SLC23A3, C1QL3, TFAP2A, PGAM4, GOLGA8M, SCARA5, TEX35,
HEATR3, CFAP184, ZC3H11B, OR2A1, EPCIP, SAMD5, TIGIT, MYZAP, AMER2, ALMS1, CST11, ZMYND10, GATA2, BRD9, TUBGCP5, TSC1, BFSP1, APOA1, CHN2, SACK1C, AKAP3, ABCA4, ZBED6, GOLGA6L7, AVP,
CLIP4, ZNF467, FGFBP1, EPX, SLCO3A1, DES, TMPRSS7, METAP1D, ARID2, H2AC1, SLX1B, MEPE, SPINK6, LSMEM1, OR7C1, GDA, HMX1, CRYBB3, CFAP126, CTAGE9, MS4A7, CSTF1, TBXT, CCDC47, GPR22,
ANKRD34A, FLYWCH2, CCL5, TXNRD3, ABCB11, DRG2, PPP4R3A, CDC20B, PCDHB7, TIGD6, PAQR9, EPN3, FKBP1C, MAGEA2, DPPA5, ELF4, VIT, MUCL1, CXCR2, WDR87, DEFB136, SH3TC2, ALOXE3, KCNA3, ZPLD1,
RLN1, TNNC1, LGSN, CLDN16, RTL9, ASB12, CLEC4A, SIX3, NTN5, MYL10, C14orf39, TUBA4B, KRT13, VSTM1, SLITRK6, MCIDAS, C1orf87, KY, SLC26A5, LOXL4, ADAP1, SLC30A4, SPDYE2B, CETP, ABCC11,
RNF39, ITGA11, SDSL, CAPG, NWD2, DQX1, KLK7, SLC4A9
